Modules of co-essential genes from genome-wide CRISPR screens of cancer cell lines (Wainberg and others, 2021)
Organism: Homo sapiens
Each line gives the genes, then the name.

ACTR3B, CAGE1, CEP170, COL21A1, CTXN2, DNAH11, ELMOD1, FAM231A, GATS, GPR98, HP, HSD17B7, MEIS1, MGAM, MROH2B, MRPS27, MXD1, NDUFA4, NEB, PARP14, PPIAL4D, PRRC2B, SEC16B, SLC24A1, ZNF705A -> Module 440
C10orf67, CSNK1E, IGJ, INHBB, KLRG2, MN1, PURB, SUN3, TRIM7, ZNF746 -> Module 441
ASNA1, C10orf76, CLEC16A, COG1, COG2, COG3, COG4, COG5, COG6, COG7, COG8, COL4A3BP, GET4, PI4KB, PTAR1, RAB1A, RAB1B, RAB2A, SLC10A7, SLC35B2, SLC39A9, SPTLC2, SPTSSA, TM9SF2, TM9SF3, TRAPPC13, TRIP11, UNC50, VPS52, VPS54 -> Module 442 (enriched for intra-Golgi vesicle-mediated transport)
AKIP1, ASCL3, C11orf16, DENND5A, NRIP3, RIC3, RNF141, SBF2, ST5, SYT9, TMEM9B, TRIM22 -> Module 443 (enriched for Rab guanyl-nucleotide exchange factor activity)
ARID2, C11orf30, DNAJB6, DPH1, GATAD1, KDM5A, KMT2E, MORF4L1, MSL1, PHF12, SIN3B, ZBTB2, ZNF148 -> Module 444 (enriched for histone deacetylation)
HPX, MRVI1, OLFML1, OR51F1, OR51I1, OR52A5, OR52B2, OR52E4, OR52M1, OR52N4, OR56B1, OR5P2, SYT9, TRIM22, ZNF214 -> Module 445 (enriched for olfactory receptor activity)
ABCG4, ADAMTS15, ADAMTS8, APOA1, BACE1, BLID, C11orf44, C11orf45, C11orf88, CCDC153, CLDN25, CRYAB, DSCAML1, FOXR1, GRIK4, IGSF9B, MFRP, MPZL3, OAF, OR6X1, PANX3, PDZD3, PVRL1, SCN3B, THYN1, TMEM136, UBASH3B, UPK2 -> Module 446 (enriched for cholesterol efflux)
ABCG4, ADAMTS15, APOA1, BACE1, BSX, C11orf52, CCDC153, CLDN25, DSCAML1, ESAM, FAM118B, FXYD6, KCNJ1, OR4D5, OR6M1, OR6X1, PANX3, PATE2, SCN3B, TMEM136, USP2 -> Module 447 (enriched for cholesterol efflux)
ABCG4, ACAT1, ANKK1, APOA1, BACE1, BLID, C11orf53, C11orf87, C11orf88, CCDC153, CLDN25, CRYAB, DLAT, DSCAML1, EXPH5, GUCY1A2, HSPB2, HTR3A, MPZL2, MPZL3, NXPE1, NXPE2, NXPE4, PHLDB1, POU2AF1, RAB39A, SC5D, TMPRSS5, UBASH3B, UPK2 -> Module 448 (enriched for cholesterol efflux)
ABCG4, ANKK1, APOA1, BACE1, BLID, C11orf65, C11orf71, C11orf87, C11orf88, CLDN25, CRYAB, DLAT, DSCAML1, EXPH5, GUCY1A2, HTR3A, KBTBD3, KDELC2, MPZL2, MPZL3, NXPE1, NXPE4, OR4D5, PHLDB1, RAB39A, RNF214, TMPRSS5, UBASH3B, UPK2 -> Module 449 (enriched for cholesterol efflux)
ADORA2A, APLNR, C11orf68, FICD, REEP5, SH3PXD2B -> Module 450 (enriched for phosphatidylinositol-3,5-bisphosphate binding)
C11orf73, CNOT1, CNOT10, CNOT11, CNOT4, EDRF1, EIF3L, EIF4E2, GGNBP2, GIGYF2 -> Module 451 (enriched for gene silencing by RNA)
B4GALT5, C11orf74, CD33, FBXO36, MPV17 -> Module 452 (enriched for keratan sulfate biosynthetic process)
C12orf45, DDX21, DNAJC2, GNL1, HSPA14, NCL, NOP58, PINX1, RPF1, TBL3, ZNF622, ZNHIT3, ZNHIT6 -> Module 453 (enriched for snoRNA binding)
ACACB, C12orf50, CFAP221, CKAP4, FICD, PAH, PI15, SYCP3 -> Module 454
C12orf73, CDC42EP1, CDS1, LIMA1, PIEZO1, SBF2, WDR37 -> Module 455
C12orf75, CA1, CXCL11, DHRS13, IL27, IRAK3, TAB2 -> Module 456 (enriched for MyD88-dependent toll-like receptor signaling pathway)
C12orf76, C12orf79, LEKR1, MEGF9, SLX4IP, TP53I13, ZNF664 -> Module 457
ABCB10, CHRM5, CHRNA7, CXADR, DEXI, GJD2, GOLGA6L1, GOLGA6L6, GOLGA8B, GOLGA8M, GREM1, HERC2, LPCAT4, MKRN3, OR4M2, OR4N2, OR4N4, OR4N5, OR4Q3, PGBD4, RNF145, SLC12A6, ZNF519 -> Module 458 (enriched for spindle assembly)
C15orf39, CASP4, CELA3B, HHLA3, OR6Q1 -> Module 459 (enriched for intrinsic apoptotic signaling pathway in response to endoplasmic reticulum stress)
ADAMTS7, ANKDD1A, AP3B2, BNIP2, C15orf40, C15orf59, CALML4, CD276, CELF6, CORO2B, CSPG4, CYP11A1, CYP1A1, DAPK2, DIS3L, FBXL22, GOLGA6B, GOLGA6L10, GOLGA6L9, GRAMD2, HCN4, HYKK, IGDCC3, ISLR, KIAA0101, LINGO1, LMAN1L, MEGF11, MYZAP, NEIL1, NOX5, PARP6, PLEKHO2, PPIB, SCAMP2, SEMA7A, SH3GL3, SKOR1, SLC24A1, SNX22, STRA6, THAP10, THSD4, UBE2Q2L, ZNF592 -> Module 460
C15orf41, CASC5, CDAN1, DNAJC9, HAUS2, MFAP1, TIMELESS, TIPIN, TUBGCP4, TUBGCP5 -> Module 461 (enriched for gamma-tubulin binding)
ABCA13, C15orf61, COL21A1, CTXN2, DNAH11, ELMOD1, GPR98, HP, HPR, HSD17B7, INSM1, MXD1, PARP14, RALGAPA2, SLC12A1, UPP1 -> Module 462 (enriched for response to organic substance)
C16orf52, CATSPER2, H1FOO, MAN2A1, RPS11, TMEM243 -> Module 463
C17orf102, GPR4, HCRT, MATN2, NME3, SIK1, WDR34, ZNF575 -> Module 464
BPTF, C17orf49, FBLN1, HMGXB4, OR2F2, SMARCA5, ZNF37A -> Module 465 (enriched for chromatin remodeling)
ADAM11, AOC2, AOC3, ARHGAP23, ARL5C, ASB16, C17orf105, C17orf78, C17orf96, C17orf98, CACNB1, CCR7, CHAD, CISD3, CNTNAP1, CSF3, DCAKD, DHRS11, DUSP14, EZH1, FBXL20, FBXO47, FKBP10, G6PC, GAS2L2, GAST, GHDC, GPR179, GRN, GSDMA, GSDMB, HAP1, HSPB9, IFI35, JUP, KCNH4, KLHL10, KLHL11, KRT12, KRT16, KRT19, KRT23, KRT24, KRT25, KRT26, KRT27, KRT28, KRT31, KRT33B, KRT9, KRTAP1-4, KRTAP2-2, KRTAP2-4, KRTAP3-1, KRTAP4-11, KRTAP4-2, KRTAP4-3, KRTAP4-4, KRTAP4-7, KRTAP4-8, KRTAP9-8, LASP1, LEPREL4, LRRC3C, MLLT6, MPP3, NEBL, NKIRAS2, NPEPPS, PCGF2, PGAP3, PIP4K2B, PLXDC1, PPP1R1B, PROSER1, PTGES3L, RDM1, RND2, SOCS7, SOST, SRCIN1, STAT5B, SYNRG, TBC1D29, TBC1D3B, TBC1D3F, TMEM101, TMSB10, TMUB2, TUBG2, UNC119, VAT1, ZPBP2 -> Module 466 (enriched for intermediate filament)
C18orf25, KIAA1683, PRSS36, RGL3, TOR2A -> Module 467 (enriched for chaperone cofactor-dependent protein refolding)
AGAP4, C18orf42, CBWD6, CCDC23, EIF3C, FAM25A, FAM90A1, GOLGA8O, HMGB1, MAPK9, MTRNR2L2, NPIPB6, OR4F5, POTEE, TBC1D3, ZNF254, ZNF705D, ZNF728 -> Module 468
C19orf35, FEZ1, MRGPRX1, MYEF2 -> Module 469 (enriched for gamma-tubulin binding)
CCDC94, CHAF1A, DDX49, EIF3G, FAM32A, FARSA, GTF2F1, KRI1, LSM7, POLR2E, PPAN, SF3A2, SNAPC2, TRAPPC5, WDR18, XAB2 -> Module 470 (enriched for ribosomal large subunit assembly)
C19orf53, DDX21, DNAJC2, GCN1L1, GNL1, HSPA14, METAP1, METAP2, NCL, NOLC1, PINX1, ZNF593, ZNF622 -> Module 471 (enriched for aminopeptidase activity)
CHEK1, CNIH4, EIF2S1, EPHA5, FAM25G, JAZF1, LCE1F, NBEAL1, NHP2L1, NUTF2, OR2T4, PHF5A, PPIAL4G, PRPF38A, PSMA1, RPL17, TBC1D3, TSPYL5, ZNF728 -> Module 472 (enriched for polysome)
C16orf72, C1D, DDX21, DNAJC2, DNAJC21, FTSJ3, GNL1, HSPA14, NCL, NOL12, NOLC1, NSUN5, PAPD5, PINX1, TBL3, ZCCHC7, ZNF593 -> Module 473 (enriched for telomerase RNA binding)
CHCHD3, CLPB, CLUH, CRLS1, DNAJC11, DNM1L, FAM136A, GHITM, HAX1, HTRA2, IMMP2L, IMMT, MFN2, MTCH2, MTX1, MTX2, OCIAD1, PAM16, PARL, ROMO1, SAMM50, STOML2, TAMM41, TIMM13, TIMM17A, TIMM23, TIMM44, TMEM11, TMEM126A, TOMM70A, YME1L1 -> Module 474 (enriched for protein targeting to mitochondrion)
C19orf83, CXADR, LCE1C, OR11H4, OR4K1, OR4K2, OR4K5, OR4M1, OR4Q3, POTEC, POTEM -> Module 475 (enriched for olfactory receptor activity)
C1GALT1, CMAS, GNE, MAN2A1, MGAT1, MGAT2, MGAT5, NANS, SLC35A1, SLC39A9, TM9SF3, UNC50 -> Module 476 (enriched for protein N-linked glycosylation)
ADCK3, C1orf101, EPHX1, GNG4, PSEN2, TMEM63A, UBE3C -> Module 477
ARPP19, C1orf110, MAP3K2, PDZK1IP1, ZNF101 -> Module 478 (enriched for protein phosphatase 2A binding)
AHCTF1, C1orf131, CDC73, CENPL, COG2, DDX59, DIEXF, DTL, EPRS, HEATR1, IARS2, INTS7, ISG20L2, NSL1, NUP133, NVL, PMF1, PSMB4, RRP15, SDE2, SNRPE, SRP9, TAF1A, TBCE, TPR, URB2 -> Module 479 (enriched for maturation of SSU-rRNA from tricistronic rRNA transcript (SSU-rRNA, 5.8S rRNA, LSU-rRNA))
